# MCAT

Organism: Homo sapiens
Source: CM4AI KOLF21J CRISPRi Gene Perturbation Atlas, Harmonizome

Up-regulated genes (246):
SFR1, LST1, FOXJ1, UROC1, PDGFA, ANGPTL8, C17orf78, TNF, ALDH8A1, CREG2, ANP32D, RCVRN, ARL13A, PRSS57, CREBBP, TSR3, RAPGEF5, LY75, CES4A, LOX, ARSD, CCDC87, PPP1R3A, ABCC12, GCNT3,
PTGIR, C11orf91, CFAP107, PPP1R1A, SPEF1, MAMDC4, MYOG, AGAP2, LRIT3, DERPC, LARS1, WHAMM, HBA1, HOMEZ, TXNDC8, CEACAM20, CLCA2, GBA3, SCRT1, COL6A5, ENO1, TSPAN1, ACOX1, CNGB1, NEUROD2,
ZNF506, SLC22A9, TWIST1, CXorf65, TSPAN32, GLYATL1, LAIR1, RORC, RNASE9, NXPH4, SLC36A2, DLK2, SLC25A34, TNFRSF14, SLC22A11, NKX6-1, SFXN5, UGT3A1, VWA7, DIO3, CKS1B, TM4SF1, CCL5, LRRC27, CRYGB,
MR1, EFNA4, MLIP, ADGRG1, DDN, APOD, TRADD, SIGLECL1, SLC39A11, CXCR5, TEKT1, SLC25A31, FOXR1, GPD1, CABP7, DNAJC22, SPTAN1, TRIM55, ASDURF, ENOSF1, GET3, NXPE1, RTF2, PRR18, CRYAA,
ITFG2, GPR101, CSHL1, SCN2A, NPY2R, PTGS2, CITED1, IL40, CYB5A, CCDC120, TTYH3, BCLAF3, MSANTD1, MOV10L1, PRSS33, CHRNA1, RPS4X, PRCD, MAB21L2, OR2A1, TNFRSF19, APOBEC3A, CTBP2, SLC5A7, SLC22A25,
YIPF7, TMEM69, A4GALT, CEACAM21, GCSH, CCR6, TAS2R1, CETP, SSTR1, RHEX, IL18RAP, AKR7L, RER1, GPATCH4, RPS9, SLC3A2, SLC6A20, TEKT2, GRHL1, FAM187B, KNG1, PLG, NGB, EDDM3A, RFPL1,
SPRR1B, GATA6, AOC1, VEGFD, ADAM20, C8G, SDSL, TTC22, ERVV-1, HIC1, PIWIL1, DLG2, PANO1, R3HDM4, ACP1, PIK3AP1, FTL, ITGB7, NDUFAB1, DENND6B, SFTA2, PPIL2, PDIA6, PRSS37, ITGA8,
TBR1, UBQLNL, NKX3-2, FBLN7, OVGP1, SFT2D1, SPINT4, ATP6V1B2, C11orf97, OTP, BEND2, ADAD2, THBD, ATP13A5, TMC2, ST6GALNAC1, SYNGAP1, FITM2, TRIAP1, ELAVL4, PGA5, SMCP, KRT16, SPEGNB, C8orf90,
MSANTD3, OCM, CARD9, TMPRSS11F, LOC124909439, TH, ENTPD7, PGM2, FAM9B, GPR149, NOBOX, HSPA8, SH2D1B, LOC730098, TMIGD1, ZNF230, GPR150, TMEM275, RDH11, SGSM3, GAD1, DLX6, MBD3L3, CHRFAM7A, SAFB,
HUS1B, COXFA4L2, OR6B1, DNAAF8, LOC122539214, LRG1, COPS8, BCL2A1, COMP, CFAP99, CIAO1, CES5A, NDUFS3, ZNF835, DAO, OR13G1, GPR26, CUTA, NPIPA8, CSMD3, SLC9A3
